Organism: Homo sapiens
Source: Enrichr library Proteomics Drug Atlas 2023
Set type: proteins whose abundance changes after treatment with a compound
Resource: https://www.nature.com/articles/s41587-022-01539-0

Up-regulated or higher (148):
- SSU72 (SSU72 homolog, RNA polymerase II CTD phosphatase)
- HEXIM2 (HEXIM P-TEFb complex subunit 2)
- GRAMD1A (GRAM domain containing 1A)
- CDV3 (CDV3 homolog)
- S100A4 (S100 calcium binding protein A4)
- RNF138 (ring finger protein 138)
- HMGB2 (high mobility group box 2)
- MRPL54 (mitochondrial ribosomal protein L54)
- RPL15 (ribosomal protein L15)
- ANKRD39 (ankyrin repeat domain 39)
- NDUFAF3 (NADH:ubiquinone oxidoreductase complex assembly factor 3)
- IQGAP2 (IQ motif containing GTPase activating protein 2)
- REEP5 (receptor accessory protein 5)
- GREB1 (growth regulating estrogen receptor binding 1)
- MRPS24 (mitochondrial ribosomal protein S24)
- RPS6 (ribosomal protein S6)
- PRPS1 (phosphoribosyl pyrophosphate synthetase 1)
- MAPRE1 (microtubule associated protein RP/EB family member 1)
- ABTB1 (ankyrin repeat and BTB domain containing 1)
- HLTF (helicase like transcription factor)
- GUK1 (guanylate kinase 1)
- UBL5 (ubiquitin like 5)
- ZNF3 (zinc finger protein 3)
- SGSH (N-sulfoglucosamine sulfohydrolase)
- TMBIM6 (transmembrane BAX inhibitor motif containing 6)
- CD63 (CD63 molecule)
- CHRD (chordin)
- FSIP2 (fibrous sheath interacting protein 2)
- ECHDC3 (enoyl-CoA hydratase domain containing 3)
- ALPK3 (alpha kinase 3)
- RPL7A (ribosomal protein L7a)
- SLC4A3 (solute carrier family 4 member 3)
- GLI2 (GLI family zinc finger 2)
- ZFP62 (ZFP62 zinc finger protein)
- MSH5 (mutS homolog 5)
- IGFBP6 (insulin like growth factor binding protein 6)
- ZNF580 (zinc finger protein 580)
- POLR3K (RNA polymerase III subunit K)
- NUTF2 (nuclear transport factor 2)
- KCTD20 (potassium channel tetramerization domain containing 20)
- ZFP90 (ZFP90 zinc finger protein)
- DDN (dendrin)
- MRPL46 (mitochondrial ribosomal protein L46)
- CUTA (cutA divalent cation tolerance homolog)
- DCPH1 (damage control phosphatase 1)
- TIMM10 (translocase of inner mitochondrial membrane 10)
- EWSR1 (EWS RNA binding protein 1)
- DNM1L (dynamin 1L)
- PRELID3B (PRELI domain containing 3B)
- CAV1 (caveolin 1)
- NDUFAB1 (NADH:ubiquinone oxidoreductase subunit AB1)
- TFAP4 (transcription factor AP-4)
- PAH (phenylalanine hydroxylase)
- KIAA1958 (KIAA1958)
- LYRM7 (LYR motif containing 7)
- PRR3 (proline rich 3)
- BPTF (bromodomain PHD finger transcription factor)
- CTNND2 (catenin delta 2)
- EYS (EGF-like photoreceptor maintenance factor)
- N4BP2L2 (NEDD4 binding protein 2 like 2)
- RANBP1 (RAN binding protein 1)
- UBE2D3 (ubiquitin conjugating enzyme E2 D3)
- HNF4A (hepatocyte nuclear factor 4 alpha)
- GNG5 (G protein subunit gamma 5)
- TENT5A (terminal nucleotidyltransferase 5A)
- MSL3 (MSL complex subunit 3)
- CWC25 (CWC25 spliceosome associated protein)
- ATP5F1D (ATP synthase F1 subunit delta)
- FAM89A (family with sequence similarity 89 member A)
- CDX2 (caudal type homeobox 2)
- SLC25A39 (solute carrier family 25 member 39)
- LCOR (ligand dependent nuclear receptor corepressor)
- UCK1 (uridine-cytidine kinase 1)
- SLC30A6 (solute carrier family 30 member 6)
- ZBTB38 (zinc finger and BTB domain containing 38)
- SP100 (SP100 nuclear body protein)
- TMEM11 (transmembrane protein 11)
- OLFM2 (olfactomedin 2)
- FUNDC1 (FUN14 domain containing 1)
- STOML2 (stomatin like 2)
- RCHY1 (ring finger and CHY zinc finger domain containing 1)
- ARPP19 (cAMP regulated phosphoprotein 19)
- EIF4E2 (eukaryotic translation initiation factor 4E family member 2)
- BDNF (brain derived neurotrophic factor)
- RAB1B (RAB1B, member RAS oncogene family)
- GCH1 (GTP cyclohydrolase 1)
- FAT3 (FAT atypical cadherin 3)
- COL13A1 (collagen type XIII alpha 1 chain)
- IRX4 (iroquois homeobox 4)
- LATS2 (large tumor suppressor kinase 2)
- CWC27 (CWC27 spliceosome associated cyclophilin)
- LGALSL (galectin like)
- FBXO17 (F-box protein 17)
- ARHGDIB (Rho GDP dissociation inhibitor beta)
- CMSS1 (cms1 ribosomal small subunit homolog)
- RPL26L1 (ribosomal protein L26 like 1)
- H1-4 (H1.4 linker histone, cluster member)
- BORA (BORA aurora kinase A activator)
- LRRC28 (leucine rich repeat containing 28)
- SPATA33 (spermatogenesis associated 33)
- RPL7 (ribosomal protein L7)
- ELOB (elongin B)
- H1-5 (H1.5 linker histone, cluster member)
- TTN (titin)
- GAS2L1 (growth arrest specific 2 like 1)
- SSB (small RNA binding exonuclease protection factor La)
- AK4 (adenylate kinase 4)
- HNRNPA1 (heterogeneous nuclear ribonucleoprotein A1)
- ZC3H15 (zinc finger CCCH-type containing 15)
- LTN1 (listerin E3 ubiquitin protein ligase 1)
- COA6 (cytochrome c oxidase assembly factor 6)
- PNISR (PNN interacting serine and arginine rich protein)
- NUCKS1 (nuclear casein kinase and cyclin dependent kinase substrate 1)
- RNF115 (ring finger protein 115)
- FKBP2 (FKBP prolyl isomerase 2)
- RAB14 (RAB14, member RAS oncogene family)
- DNAJC9 (DnaJ heat shock protein family (Hsp40) member C9)
- MOCOS (molybdenum cofactor sulfurase)
- TSPAN3 (tetraspanin 3)
- UBE2T (ubiquitin conjugating enzyme E2 T)
- NEK2 (NIMA related kinase 2)
- PABPC1 (poly(A) binding protein cytoplasmic 1)
- STX1A (syntaxin 1A)
- ATP6V1F (ATPase H+ transporting V1 subunit F)
- APOBEC3B (apolipoprotein B mRNA editing enzyme catalytic subunit 3B)
- XIRP2 (xin actin binding repeat containing 2)
- NUCLEOLIN (nucleolin multifunctional protein)
- JPT1 (Jupiter microtubule associated homolog 1)
- CCT4 (chaperonin containing TCP1 subunit 4)
- KMT2B (lysine methyltransferase 2B)
- MCOLN2 (mucolipin TRP cation channel 2)
- TRAPPC2 (trafficking protein particle complex subunit 2)
- RPL37 (ribosomal protein L37)
- ZNF526 (zinc finger protein 526)
- CCDC170 (coiled-coil domain containing 170)
- KCTD6 (potassium channel tetramerization domain containing 6)
- BLOC1S2 (biogenesis of lysosomal organelles complex 1 subunit 2)
- TRIM29 (tripartite motif containing 29)
- VAPA (VAMP associated protein A)
- MYO15A (myosin XVA)
- RPL13 (ribosomal protein L13)
- PPIF (peptidylprolyl isomerase F)
- KCTD21 (potassium channel tetramerization domain containing 21)
- UBE2C (ubiquitin conjugating enzyme E2 C)
- SLC37A4 (solute carrier family 37 member 4)
- CUX2 (cut like homeobox 2)
- RNF111 (ring finger protein 111)
- SF3B5 (splicing factor 3b subunit 5)

Down-regulated or lower (150):
- ABCB1 (ATP binding cassette subfamily B member 1)
- ABHD2 (abhydrolase domain containing 2, acylglycerol lipase)
- ABLIM2 (actin binding LIM protein family member 2)
- AGPAT4 (1-acylglycerol-3-phosphate O-acyltransferase 4)
- AKR1C3 (aldo-keto reductase family 1 member C3)
- ANGPTL4 (angiopoietin like 4)
- ANKRD44 (ankyrin repeat domain 44)
- APOBEC3G (apolipoprotein B mRNA editing enzyme catalytic subunit 3G)
- ARHGEF4 (Rho guanine nucleotide exchange factor 4)
- ARID5B (AT-rich interaction domain 5B)
- ATP6V0A1 (ATPase H+ transporting V0 subunit a1)
- ATRN (attractin)
- B4GALNT1 (beta-1,4-N-acetyl-galactosaminyltransferase 1)
- BAHCC1 (BAH domain and coiled-coil containing 1)
- BAIAP3 (BAI1 associated protein 3)
- C1QTNF3 (C1q and TNF related 3)
- CCAR2 (cell cycle and apoptosis regulator 2)
- CCN2 (cellular communication network factor 2)
- CD22 (CD22 molecule)
- CELSR1 (cadherin EGF LAG seven-pass G-type receptor 1)
- CENPO (centromere protein O)
- CKM (creatine kinase, M-type)
- CLTA (clathrin light chain A)
- CLU (clusterin)
- CNTLN (centlein)
- COL11A1 (collagen type XI alpha 1 chain)
- COL14A1 (collagen type XIV alpha 1 chain)
- COL2A1 (collagen type II alpha 1 chain)
- COQ2 (coenzyme Q2, polyprenyltransferase)
- CRIP2 (cysteine rich protein 2)
- CYP4V2 (cytochrome P450 family 4 subfamily V member 2)
- DDAH2 (DDAH family member 2, ADMA-independent)
- DENND3 (DENN domain containing 3)
- DHRS2 (dehydrogenase/reductase 2)
- DNAH14 (dynein axonemal heavy chain 14)
- DNAJC30 (DnaJ heat shock protein family (Hsp40) member C30)
- DNAL4 (dynein axonemal light chain 4)
- DTWD2 (DTW motif tRNA-uridine aminocarboxypropyltransferase 2)
- EIF4EBP2 (eukaryotic translation initiation factor 4E binding protein 2)
- EMP3 (epithelial membrane protein 3 (MAM blood group))
- ENPP5 (ectonucleotide pyrophosphatase/phosphodiesterase family member 5)
- ESAM (endothelial cell adhesion molecule)
- ETV3 (ETS variant transcription factor 3)
- EXT1 (exostosin glycosyltransferase 1)
- F8 (coagulation factor VIII)
- FAM171A1 (family with sequence similarity 171 member A1)
- FBXO33 (F-box protein 33)
- FGFR1OP2 (FGFR1 oncogene partner 2)
- FTL (ferritin light chain)
- GAB1 (GRB2 associated binding protein 1)
- GALNT18 (polypeptide N-acetylgalactosaminyltransferase 18)
- GCNT1 (glucosaminyl (N-acetyl) transferase 1)
- GPR179 (G protein-coupled receptor 179)
- GRAMD2B (GRAM domain containing 2B)
- GRK5 (G protein-coupled receptor kinase 5)
- H1-0 (H1.0 linker histone)
- HACD1 (3-hydroxyacyl-CoA dehydratase 1)
- HERPUD1 (homocysteine inducible ER protein with ubiquitin like domain 1)
- HOXA7 (homeobox A7)
- HS6ST1 (heparan sulfate 6-O-sulfotransferase 1)
- HYKK (hydroxylysine kinase)
- IRF7 (interferon regulatory factor 7)
- ITGA6 (integrin subunit alpha 6)
- JMJD8 (jumonji domain containing 8)
- JOSD1 (Josephin domain containing 1)
- KAT5 (lysine acetyltransferase 5)
- KIAA0513 (KIAA0513)
- KIAA1958 (KIAA1958)
- LANCL3 (LanC like family member 3)
- LRP4 (LDL receptor related protein 4)
- MAP1LC3B2 (microtubule associated protein 1 light chain 3 beta 2)
- MAP2 (microtubule associated protein 2)
- MEGF8 (multiple EGF like domains 8)
- MYH7B (myosin heavy chain 7B)
- MYO1G (myosin IG)
- N4BP3 (NEDD4 binding protein 3)
- NCKAP5L (NCK associated protein 5 like)
- NIPA2 (NIPA magnesium transporter 2)
- NOTCH3 (notch receptor 3)
- NOVA1 (NOVA alternative splicing regulator 1)
- NPHP1 (nephrocystin 1)
- NRXN3 (neurexin 3)
- NT5C3B (5'-nucleotidase, cytosolic IIIB)
- ORMDL1 (ORMDL sphingolipid biosynthesis regulator 1)
- OS9 (OS9 endoplasmic reticulum lectin)
- OTC (ornithine transcarbamylase)
- PCSK5 (proprotein convertase subtilisin/kexin type 5)
- PDP2 (pyruvate dehydrogenase phosphatase catalytic subunit 2)
- PEG10 (paternally expressed 10)
- PEX16 (peroxisomal biogenesis factor 16)
- PIK3CD (phosphatidylinositol-4,5-bisphosphate 3-kinase catalytic subunit delta)
- PKHD1 (PKHD1 ciliary IPT domain containing fibrocystin/polyductin)
- PLA2G12A (phospholipase A2 group XIIA)
- PLCD1 (phospholipase C delta 1)
- PLEKHG2 (pleckstrin homology and RhoGEF domain containing G2)
- PLGRKT (plasminogen receptor with a C-terminal lysine)
- PLXNB1 (plexin B1)
- POC1B (POC1 centriolar protein B)
- POMT2 (protein O-mannosyltransferase 2)
- PRDM16 (PR/SET domain 16)
- PRKAA2 (protein kinase AMP-activated catalytic subunit alpha 2)
- PRXL2A (peroxiredoxin like 2A)
- PTTG1IP (PTTG1 interacting protein)
- PXMP4 (peroxisomal membrane protein 4)
- PYGM (glycogen phosphorylase, muscle associated)
- RAB6D (RAB6D, member RAS oncogene family)
- RMDN2 (regulator of microtubule dynamics 2)
- RP9 (RP9 pre-mRNA splicing factor)
- RPL36A (ribosomal protein L36a)
- RRAGC (Ras related GTP binding C)
- SAP30L (SAP30 like)
- SARDH (sarcosine dehydrogenase)
- SAXO6 (stabilizer of axonemal microtubules 6)
- SEC61B (SEC61 translocon subunit beta)
- SEMA3B (semaphorin 3B)
- SERPINI1 (serpin family I member 1)
- SH3BGRL2 (SH3 domain binding glutamate rich protein like 2)
- SLC25A46 (solute carrier family 25 member 46)
- SLC35A3 (solute carrier family 35 member A3)
- SLC39A3 (solute carrier family 39 member 3)
- SLC45A1 (solute carrier family 45 member 1)
- SMC1B (structural maintenance of chromosomes 1B)
- SOCS7 (suppressor of cytokine signaling 7)
- SOX12 (SRY-box transcription factor 12)
- SPTB (spectrin beta, erythrocytic)
- STAT2 (signal transducer and activator of transcription 2)
- STC2 (stanniocalcin 2)
- SZT2 (SZT2 subunit of KICSTOR complex)
- TC2N (tandem C2 domains, nuclear)
- TINAGL1 (tubulointerstitial nephritis antigen like 1)
- TMED9 (transmembrane p24 trafficking protein 9)
- TMEM160 (transmembrane protein 160)
- TMEM38B (transmembrane protein 38B)
- TMEM70 (transmembrane protein 70)
- TMEM87B (transmembrane protein 87B)
- TMTC2 (transmembrane O-mannosyltransferase targeting cadherins 2)
- TPM1 (tropomyosin 1)
- TRAM2 (translocation associated membrane protein 2)
- TUBAL3 (tubulin alpha like 3)
- UNC80 (unc-80 subunit of NALCN channel complex)
- VGF (VGF nerve growth factor inducible)
- WIPI2 (WD repeat domain, phosphoinositide interacting 2)
- WWOX (WW domain containing oxidoreductase)
- YIF1A (Yip1 interacting factor homolog A, membrane trafficking protein)
- ZBTB3 (zinc finger and BTB domain containing 3)
- ZC3H10 (zinc finger CCCH-type containing 10)
- ZDHHC6 (zDHHC palmitoyltransferase 6)
- ZDHHC8 (zDHHC palmitoyltransferase 8)
- ZNF264 (zinc finger protein 264)
- ZNF714 (zinc finger protein 714)

Gene list: Pepstatin A
